BRD-K37510443
Homo sapiens, Harmonizome dataset LINCS L1000 CMAP Chemical Perturbation Consensus Signatures

Set type: small molecule perturbation
Association: gene-small molecule associations by differential expression of gene following small molecule perturbation
Measurement: gene expression by L1000 assay

Increased expression (238):
TMCO1, SYK, LONRF3, ZMYM5, ASB7, PHEX, PILRA, ERO1B, SIGLEC7, NUCB2, RBX1, SSR1, CCRL2, LSM3, R3HCC1L, BEST2, SGPP1, POLR2J, CENPM, COX7B, ADI1, PSMA6, PACC1, TAF12, CALU,
NSUN3, YY1, NANS, COX5B, SLC31A2, HPSE, SAR1B, ACTN2, PNP, SSR4, FDFT1, BTNL8, MYCNOS, CHRNA3, EMC7, EAF2, TMEM59, CNIH4, NDUFA6, UFD1, GLRX, PRAMEF11, STMN1, SAP30, KCNA2,
ZNF557, ZBTB25, MTERF4, ATXN2L, SIVA1, PHOX2B, GRAP, NDUFB4, GID8, BRINP3, CHRNA5, NDUFB1, RNFT1, ATG16L1, ATP5F1E, TYROBP, GPC5, TOMM22, SERF2, IGFLR1, CD1B, MAPKAPK5-AS1, PTTG1IP, PIP5K1A, NTSR1,
SPIB, UQCR10, NDC1, OR1A1, MAOA, POLR2F, TOX4, NUDT2, IDH3A, SKIC8, GUK1, MAP3K2, CRADD, NT5C3A, CD55, SH2D1A, GNMT, SFT2D2, MRPL18, SSX7, PIGH, MAB21L2, FAABTP, CRELD2, CREM,
AIF1, TMEM70, PRKG2, CR2, ATAD2, CRLF3, SLC6A14, RAMP1, PARP16, DNASE2, GABARAPL2, TMA7, CGGBP1, CASP5, EIF1B, PMS2P3, ANGPT4, TMED10, HOXB9, DRG1, BIRC3, MYBPC1, POP4, PPIB, NDUFA2,
AK2, LST1, TM6SF1, CHPT1, ATAD5, LINS1, WIF1, ELOC, C3orf52, RARRES1, ALG5, CMC2, TANK, LINC03124, NUP58, CAB39, APOBEC2, NTSR2, PRIM2, TBXAS1, LCP1, LILRB1, TMED3, DCXR, CHST5,
UCHL3, SNX29, NDUFB3, SNAP29, RPA3, SLC1A2, BZW2, CDKL2, TMEM242, CSF1R, ARK2N, SNRNP25, MPC1, PSMA4, MDM4, CD3G, MRPL58, FCF1, IKZF5, FRS2, MRPS11, SMOX, RNASEH2A, ATP6V0B, SEC61G,
FER, CYB5R4, RWDD1, ENY2, KCNJ8, USP15, ADCYAP1R1, UBFD1, PDK4, FRMD4A, CDKL3, TTLL3, SNX11, CARD14, EIF2S2, TRAF3IP3, KPNA5, PDK3, CTLA4, EMP2, UTP6, PSMC2, SWAP70, ZNF286A, SEC61B,
SNAP23, GJC1, CD8A, PMS2P5, IZUMO4, PIGA, KLHL28, NUTF2, TM2D1, NCBP1, H4C1, HUS1, LRRFIP2, MXI1, ANKRD36, PRPF4, RPL3L, ADPGK, NDUFB7, FCGR2A, ERP44, LINC01260, CD80, EXOSC8, DDT,
RAD51C, DOLPP1, GPR22, CATSPERB, ABHD3, CPVL, ATP6V1D, ESD, HES2, RLBP1, NR2E1, DAP3, ITGB1BP1

Decreased expression (184):
B4GALT5, PAFAH1B1, COL5A1, DALRD3, SETBP1, RND3, ITSN1, KIF3B, SOX13, STAT6, TTC28, RPL6, RPL37, TPM1, FGF9, COL1A1, EXOC2, H6PD, CUL7, EHHADH, BHMT2, WNT2B, SFN, CORO2B, LDLRAP1,
CBLN1, AMOTL2, DHRS1, FBXW4, KCND3, COL16A1, CRIM1, FAM50B, LOXL2, FLOT1, ZNF282, LASP1, KRT6A, LARP4B, RAB1B, ALDH8A1, TNIP2, OGDHL, C11orf24, CLCA2, PEX14, SLC22A17, PFN1, ST3GAL1, MAP3K6,
PDGFRB, RUNX1T1, CHRD, COL4A1, LRRC32, PPRC1, SMAD7, ELAC2, BICC1, LUM, ADAM12, ZDHHC18, CRTAP, NRIP2, MTCL1, TENM4, TRIM44, SMARCD1, NHERF2, KRT5, SH3GL2, CD248, PCYOX1, FBLN5, NES,
CTDNEP1, PHB2, ADGRL2, GLDC, PRKD2, ERBB2, SPRR1B, RBPMS, MSL1, LIMA1, NABP1, ADD2, TGFB1I1, DBN1, GREM2, HIP1, PARP1, NLGN1, PRDM5, JRKL, STAT5A, COPZ1, KERA, TLE1, ADGRA2,
SMARCA1, URB1, FAM168B, PARP3, CNDP2, E2F3, ARHGAP35, PPFIA1, IL12RB2, WDR77, SLCO4C1, MAP1B, KLF7, VGLL3, FTL, SCAND1, MFN2, FKBP9, DHX30, SALL1, HMCES, ZNF512B, SLC13A1, ARMCX2, SLC75A1,
PHF24, C9, TRAF5, THPO, KRT16, ABL1, ZNF423, KEAP1, SHANK2, LRP1, HNRNPU, COL18A1, TMEM204, ACOX2, SOX17, TINAGL1, TP53I11, LMNA, GBP1, TSKU, ROCK2, MFAP2, CXCR4, SERPINB4, TRIM29,
TLK2, BMPR1A, MAN1C1, SLIT2, NFASC, SKIC2, SLC28A1, PHACTR4, NPR2, MMS19, NDUFV1, F2R, LIPC, SERPIND1, MMP8, MAF, FLOT2, ABCC6, LRPPRC, GTF2IRD1, KLF2, FGF7, PHF3, EPB41L2, KRT14,
PFN2, ESYT1, FLII, CAVIN3, CTBP1, CLUH, ZNF236, ECHDC3, MAGEF1
